Gene list: APP
Organism: Homo sapiens
Source: Harmonizome dataset LINCS L1000 CMAP CRISPR Knockout Consensus Signatures
Set type: gene perturbation
Association: gene-gene associations by differential expression of gene A following perturbation of gene B
Measurement: gene expression by L1000 assay
amyloid beta (A4) precursor protein. This gene encodes a cell surface receptor and transmembrane precursor protein that is cleaved by secretases to form a number of peptides. Some of these peptides are secreted and can bind to the acetyltransferase complex APBB1/TIP60 to promote transcriptional activation, while others form the protein basis of the amyloid plaques found in the brains of patients with Alzheimer disease. In addition, two of the peptides are antimicrobial peptides, having been shown to have bacteriocidal and antifungal activities. Mutations in this gene have been implicated in autosomal dominant Alzheimer disease and cerebroarterial amyloidosis (cerebral amyloid angiopathy). Multiple transcript variants encoding several different isoforms have been found for this gene. [provided by RefSeq, Aug 2014] (NCBI Entrez Gene Database, 351)
Link: https://ncbi.nlm.nih.gov/gene/351

Increased expression (250):
CADM1, GPX3, RBM3, COQ8A, PCOLCE2, ARG2, MTUS1, ANOS1, NR3C1, ASPN, CFH, SPARCL1, FXYD6, MECOM, APLP2, C1S, TGM2, ST3GAL6, F3, MYBPC1, DEPP1, SNRPB, MSX1, TRIM2, FABP7,
SNX10, GNAS, C3, PGC, ADRB2, NUSAP1, TMX4, EPAS1, MAOB, KIF14, IRS2, ATP6V1D, APOC2, SERPINF1, PTGIS, FGF13, FKBP5, MGST2, SFTPB, IMPDH2, TESC, SFTPA2, ZBTB16, DDR2, FIS1,
AKR1C2, PCNA, UXT, LEPR, FGG, ALDH3A1, AKR1C1, XPO7, CXCR4, GLUL, CST3, CP, TMEM204, CCP110, CSTA, PLN, DMAC2L, LAPTM5, ACSL1, OXA1L, C4BPA, SORBS1, HEY1, LUM, ITIH2,
SCD, FGFR3, EEF1A2, LMCD1, NR1D2, CPB2, PRR4, NME4, RRAGD, RPL14, RFC5, RAB4A, F5, SPON1, AKR1B10, ADGRF5, ACKR1, PLLP, ZNF652, S100B, MPPED2, CD40, OLFM1, CSGALNACT1, FAM216A,
PALLD, MARCO, MSMB, EIF3D, CLDN5, LRIG1, GSTA4, POLR1D, NDFIP1, ESD, SST, FGA, ANKRD28, RDX, NSG1, FHL1, SLC37A4, KRT13, PSRC1, TSPAN7, TIMM9, TAGLN2, H1-0, EDNRB, KRT6A,
PLA2G2A, POLE2, HNMT, ADH1B, CDO1, AKAP8, AQP3, AOC3, ACTB, STAT3, GNPTAB, VPS72, MPZL2, TATDN2, GARS1, MFNG, CEP15, CHST11, RELN, ERGIC3, BANF1, PRDX2, HACD3, TMEM100, PDGFRL,
NCAPD3, SUV39H1, ARL5A, SOBP, CAPNS1, AADAC, SFTPD, EIF4G1, EIF2S3, TNS1, GPC3, ATP1A2, SRSF6, ALG8, SOX11, TRMT2B, C1R, CDH5, PWP1, GTF3A, PMF1, ADIPOR2, FABP5, PDE3B, ID2,
IFRD2, SERINC5, CYP1B1, BPIFA1, ORC1, ANP32E, ALDH9A1, PRELP, RNF130, MT1E, PPL, EMP2, UBAP2L, AMPD3, NCOA4, PRMT1, CD99, CCT3, C1QA, FMO5, PON3, NPTX2, CLDN10, MYH11, HMBS,
SNRPE, GSN, RAPGEF5, ATP5MC2, DERA, GREB1, TSC22D1, GYG2, SNX11, CCNG1, CLNS1A, FOXO1, TM4SF4, SPRED2, CEBPB, KLHDC3, COL21A1, APOB, ARL6IP1, MLF2, AGPAT5, MKNK1, UQCRC1, PIAS1, MRPS18B,
EIF4B, ASF1A, CCT4, SSX1, EPRS1, GPR87, APOH, RNPS1, PGD, ALDH1A2, RHOA, MALL, CFD, CSRP3, CCK, NEK7, G3BP1, PLEKHB1, STATH, IL27RA, GPD1L, CDCA3, CLU, ACTG2, ACP3

Decreased expression (249):
VAV3, MX1, PLAAT4, SCGB2A2, CXCL3, CAST, APP, VEGFA, CA12, ADD3, XIC, CXCL2, TFPI2, TUBB6, SLC38A1, PITX3, POSTN, HTRA1, PLAAT3, CLC, FBN2, PTK2B, GBP1, CTBP2, GADD45A,
LGALS4, AREG, LAMB1, SERPINB2, SCGB1D2, RGS4, KRT20, H1-2, AOC1, ZNF91, CRELD2, MYO6, MAP7, BLNK, SLC1A1, CTNND1, KRT19, PXDC1, WARS1, ITM2C, GLDC, CXCL8, SYNE3, KLF4, GJA1,
CHAC1, NT5E, CHERP, STC2, IRF7, AHNAK, ZFP36L1, RND3, ELF3, TSPAN1, MUC2, H2BC5, H2AC6, DPEP1, BASP1, SDC4, IRF1, PLBD1, DDAH1, DDX60, TCN1, LMNA, NVL, RIPK2, TSPAN12,
CLIC3, NEBL, VPS13C, DMTF1, FCGBP, TNIK, ATF3, AKAP12, APOBEC3G, ZSCAN18, CLCA1, SLC3A1, HEPH, MARCKS, TWSG1, DKFZP586I1420, PRUNE2, TAP1, IFIH1, TRIM22, CLEC2B, PAWR, FSCN1, USP25, TPSAB1,
PLXNB2, PLCB3, CGRRF1, LY75, BANK1, RAB21, FTH1, HSPA13, TUBB2A, GATAD2A, DUSP8, LEFTY1, NPR3, LYN, SRGN, CDKN1A, DACH1, HOXB2, CERS6, TPBG, CPA3, HSPA2, S100P, FAR2, MICAL1,
AZGP1, EREG, IFI44L, ITGA4, IFI44, GREM1, AHNAK2, PHLDA2, CXCL1, PTGER2, MXRA5, ADAM10, LRRC17, AGAP1, IPO13, MLF1, STK38, SMC6, DNAJB2, ARHGAP29, PLK2, CDH17, ANXA6, AKAP9, RELB,
TFF3, CCNE1, AUTS2, PEG10, OGA, PHF1, SPINK4, RIGI, BAMBI, THY1, PSMB9, BCL3, ANKRD12, CRAT, TMEM50B, RRAGA, PWP2, SEL1L3, FEM1C, CEBPG, MS4A1, BTF3P11, HMGCS2, ICA1, SERPINI1,
ITPRID2, SAMD9, MCTP1, CEACAM7, GSTM3, DAB2, MFAP2, KLF10, MAFF, SAMSN1, PLAT, NRIP3, GPR183, PPBP, CCNA2, SPDEF, CDKN2A, TUFT1, CRYBG1, TFF1, CCL5, PDZK1IP1, AMOTL2, PON2, FARP1,
SOX9, ANXA4, TTC3, NBPF10, NPY1R, PF4, PRPF4, SLC12A2, NID2, SCO2, CENPE, MEX3D, TMEM158, THBS1, CA2, KIF13B, PAN2, STUB1, HDAC9, UBE2L6, SERPINB6, IFIT2, CCNG2, PBLD, KCTD12,
TOB1, SCGB2A1, RNF128, MOK, KLF6, BTG3, AHR, ARHGEF2, EHD4, FMO1, CDC42EP3, BIN1, ANO3, ALDH8A1, ZC3H12A, PCCA, SLC12A8, CDCA4, SLC7A5, EZR, CASP1, CTSK, GOLIM4, NETO2
